# BMPR1A knockdown 96h HA1E

Organism: Homo sapiens
Source: Enrichr library L1000 Kinase and GPCR Perturbations
Set type: genes differentially expressed after knockdown, knockout, mutation or overexpression of the named gene
Resource: https://clue.io/

Up-regulated or higher (300):
PLCH2, RPS15, EVX1, MC1R, RAX, CCT8L2, SEC14L4, GUCY2D, FLJ20712, UNC45A, PDPK1, PRLH, ARHGAP6, C8ORF60, BRF1, PDZRN4, EDA, CTDSPL, GNPTAB, BBS9, RPUSD2, RPL32, HTR1A, TNR, LTC4S,
CHRNA4, RGS12, DUSP21, FOXN1, ADAM11, SLC5A2, JAK3, LOC441204, CCDC40, SHANK1, C5AR2, DRC4, FBXL18, ZNF221, ZNF205-AS1, ANKLE2, HCG4, TREH, HTR4, B4GALNT1, OR2B6, AGRP, C1QTNF1, IL9R, TAF6L,
CRTAC1, IQSEC3, KCNC4, ZNF771, PSORS1C1, RAB6B, JPH2, HOXD9, ERN2, BAZ2A, SRSF11, CCL23, TP73, SMIM14, RNF6, ESRRA, SEC14L3, H4C7, ZNF343, FGF16, GPR153, OPN1SW, RHBDL1, ABHD8, CCDC87,
SAGE1, FOXL1, LRRC40, TAB1, TPT1, RAI1, MTNAP1, NUP50, ERC2-IT1, EEF1A1, SP4, KRT35, LOC729164, LFNG, MAML3, ZNF142, PI4KB, DGKI, MMP1, COQ8B, NEU2, ARL4D, PCDH11Y, ZKSCAN5, VWA7,
THAP3, TAOK3, CRCP, LIMK1, CPLANE2, PRPF31, IKZF1, HOOK2, ADCY1, SCIN, GNAT1, PRDM10, COL4A3, PFN1, OMP, TBX2, KIR3DX1, GRIN2D, RIC3, POM121L2, RBM26, NUP42, P2RX6, CDKL5, P2RX2,
TRPM8, GRTP1, ARHGDIG, AVPR1A, ADPRH, ZNF324, GP6, LY6G6E, RAPGEF3, LLPH, YWHAH-AS1, PAX4, SAG, IP6K1, KCNAB1, FCGR1A, SIPA1L3, CDK13, ALKBH4, SMAD5-AS1, PITX3, FAM76A, KLF8, XCR1, PAK4,
GJC2, NPFF, FOXD2, OR7A17, TMEM143, GPR4, CHRNA6, RASSF7, PTGER1, HUS1, PIK3R4, SLC25A42, USP33, ZNF446, L3MBTL1, CABP5, PRX, UBTD1, FLJ13224, SSX7, DRD3, NOS1, MBTD1, ADRA1A, BOK,
FOXE3, SMNDC1, FARP2, NRDE2, EXTL1, IKBKB, CSDC2, GHRHR, IFNA21, CROCCP3, RCVRN, GUCY1A2, GPR6, OR10C1, KCND3, GPX5, EGLN2, WNT2B, TSSK2, NEUROG3, RNF216, NOX3, KRT19P2, WNT1, LOC284244,
XKR8, RPS24, TBL1Y, MYT1, DAB1, NTN3, TP53BP1, FAM215A, TTI2, LRRN2, CSF2RA, ARHGEF15, RAC1, TBC1D29P, TBX4, GRIN2B, RFX1, ADM2, NPHP4, FOXD3, HOXD11, ROS1, RLBP1, BMPR2, ZNF335,
PRDM2, MTHFR, PDE12, CTAGE11P, RPL23A, SLC4A5, SLC7A4, RPS13, CHRND, CYP2R1, PPIA, CHRNE, POLDIP3, LINC02249, PCDHA10, GON4L, MGAT3, GPR31, C14ORF56, VEZT, PHC3, CABP1, INTS1, OR7C1, TCP10L3,
ZFP2, STARD8, PRKCG, CREBBP, ACVR1B, SLC49A3, BRS3, TIAL1, CRLF2, KRT84, H6PD, GDF9, SYT12, DNAJC2, YTHDC1, RREB1, FAM110D, TCL6, THRA, ACOT11, INTS15, MAPK11, SPRED2, FAM153A, CRX,
GPR25, NCS1, SARDH, MTNR1B, ST8SIA2, LINC01711, PAX2, SLC22A13, HOXD13, TRBV10-2, CAPN1, MYO5A, PPY2P, HCRTR1, MAFK, ZC3H7B, RAP1GAP, HES2, OR3A1, GRIA3, FASTKD4, SLITRK2, TLL2, GUCY2F, KHDC4

Down-regulated or lower (300):
AARS1, ABCB6, ACADVL, ADAM20, ADPRM, AGA, AHI1, AKAP4, ALDH7A1, ANAPC13, ANKMY1, ANKRD26, ANKRD40, ANTXR1, APBB3, APEX2, APOOL, ARHGAP11A, ARK2N, ARRB1, ART1, BBS7, BCKDHB, BMP6, BRIX1,
BTBD7, BTD, BTN2A3P, C10orf88, C11orf16, C13ORF41, C16orf95, C1orf159, CACNA1S, CACTIN, CAPN10, CASP3, CCDC15, CCDC28B, CCDC57, CCKAR, CCN1, CCN2, CCNE2, CDC25C, CDCA3, CDK1, CDKAL1, CENPI, CENPN,
CENPO, CEP164, CEP250, CFAP70, CGGBP1, CHERP, CHM, CHML, CHMP4A, CHRD, CHRNA10, CIRBP, CLDN9, CNGB3, CNTLN, COPA, COPB2, COPS3, COQ3, COQ7, CPS1-IT1, CR1, CTAGE1, CTPS2, CUL4B,
CUL7, CUTC, CYLC1, CZIB, DALRD3, DARS2, DCAF17, DDAH1, DDO, DDX19A, DDX28, DDX51, DELE1, DENND1C, DGCR8, DPH5, DUS2, DUX1, EDRF1, EFCAB11, EFCAB6, EFR3B, ELAC1, ELF5, ELP3,
ERAP1, ERCC2, ERCC8, EVI5, EXOC3, EXOG, FANCA, FANCC, FBXO21, FBXO22, FERRY3, FH, FIRRM, FMO6P, FNTB, FRAS1, GABARAPL3, GABRR2, GALT, GAS2, GCFC2, GCNT4, GFER, GLE1, GLP1R,
GPR107, GPR45, H2AX, HABP4, HACL2, HAUS5, HDAC6, HEMK1, HLCS, HPSE2, HTR3B, IAPP, ICA1, IFNA17, IFNA4, IFT38, IGHG1, IHH, IKZF4, IL1RAPL2, IL5RA, ING4, INVS, ITGAE, KCTD13,
KHNYN, KIF15, KLHDC4, LHPP, LILRA1, LMX1B, LOC100129250, LOC441601, LOC81691, LSM14B, MADCAM1, MCM3AP, MED12, MED27, MKS1, MOGS, MOSPD2, MRAS, MRPS11, MRPS15, MTMR8, MTNR1A, MYC, MYL10, MYLK3,
NCLN, NCOR1, NDUFAF5, NECTIN1, NEURL1, NOL10, NPAT, NSUN7, NUP155, NUP160, NUP188, ONECUT1, OPRL1, OR12D3, P3H3, PAOX, PARG, PCBD1, PCDHB3, PCIF1, PCNT, PCSK6, PDE1C, PDE3A, PDE6G,
PDHB, PDHX, PELP1, PGGT1B, PGM3, PHF8, PIAS2, PIGO, PIK3C3, PLA2G2E, PLK4, POFUT1, POFUT2, PPEF1, PPP2R1B, PRORP, PRR3, PSME3IP1, PTPN21, PXDN, PYGL, RAB28, RAB3IL1, RAD51D, RECQL5,
RFX2, RMND5A, RND3, RNF31, RNLS, RPH3A, RTL10, RUSF1, SCN5A, SEL1L, SEMA3D, SERGEF, SGCD, SIGLEC5, SIRPB1, SIRT5, SIVA1, SKP2, SLC19A1, SLC24A1, SLC29A2, SLC39A9, SMU1, SNAPC3, SNAPC5,
SP1, SP2, SRBD1, SRD5A3, SRF, STAMBP, SURF2, SUZ12, SYDE1, SYMPK, TAAR5, TACR1, TAGLN, TBX10, TCEAL4, TEX13A, TFAP4, TGFBR1, THTPA, TIMCC, TIMELESS, TJAP1, TM9SF1, TMLHE, TOP3A,
TPI1, TRAPPC9, TRD, TRGV5, TRIP11, TTLL4, TUBB7P, TUBGCP5, ULBP1, URB1, USP5, VCPIP1, WDR18, YIPF6, ZCCHC4, ZNF16, ZNF197, ZNF37BP, ZNF484, ZNF518A, ZNF614, ZNF764, ZNF839, ZSCAN12, ZSCAN2
